Gene list: Fingolimod (hydrochloride)_CHP-212
Species: Homo sapiens
Database: Harmonizome dataset Tahoe Therapeutics Tahoe 100M Perturbation Atlas
Description: Fingolimod (hydrochloride) perturbation in CHP-212 cell line (Tahoe Therapeutics)
Set type: drug perturbation
Association: gene-drug perturbation associations by differential expression of gene following drug perturbation
Measurement: gene expression by RNA-seq

Increased expression (100):
DDX1, FAM13A, HELZ, HSP90AB1, TOP2A, FNBP1, CDH10, UBR5, GBE1, MAP1B, CD36, ITPRID2, CENPF, ZNF292, DST, KMT2C, NAMPT, KDM3A, SPTBN1, XPO1, HMGB2, WDR45B, MEF2A, UBA6, PPFIBP1,
GOLGA4, ZNF148, ERRFI1, SOS1, LPIN1, NPM1, EYA1, MLLT10, RBPJ, PPM1D, NDRG1, ACSL3, REV3L, OGA, CKAP5, SLC2A3, KMT2E, SEPTIN9, APP, P4HA1, UBE2O, MATR3, ZNF654, NFAT5, EGLN1,
NPEPPS, NCKAP1, RNF145, TCERG1, DSCAM, VEGFA, MDM2, AKAP12, PRPF3, CD46, ATP2B1, TNKS, USP9Y, NFE2L1, ADGRG6, RIOK3, CD55, ZMIZ1, RAB6A, DENND4C, HNRNPDL, NCOR1, KDM5B, STARD4, MIS18BP1,
KIF5B, YEATS2, DDIT4, PICALM, NUP58, PPP3R1, TPR, CLTC, KPNA2, PLEKHA2, SRP54, CDK19, TAF1D, YTHDC1, SPAG9, ESYT2, LAMC1, PAPOLA, UBR2, PTK2, EIF3A, SEC31A, WSB1, SETD5, MXI1

Decreased expression (100):
- LSAMP (limbic system associated membrane protein)
- NRG1 (neuregulin 1)
- NALF1 (NALCN channel auxiliary factor 1)
- EXT1 (exostosin glycosyltransferase 1)
- VCL (vinculin)
- FMN1 (formin 1)
- THSD4 (thrombospondin type 1 domain containing 4)
- PTPRD (protein tyrosine phosphatase receptor type D)
- RPL23 (ribosomal protein L23)
- SYT1 (synaptotagmin 1)
- BCAS3 (BCAS3 microtubule associated cell migration factor)
- RPL35A (ribosomal protein L35a)
- LRFN5 (leucine rich repeat and fibronectin type III domain containing 5)
- RBMS3 (RNA binding motif single stranded interacting protein 3)
- TMSB10 (thymosin beta 10)
- ACTG1 (actin gamma 1)
- VIM (vimentin)
- ZNF804A (zinc finger protein 804A)
- SLIT2 (slit guidance ligand 2)
- COL1A1 (collagen type I alpha 1 chain)
- RPS24 (ribosomal protein S24)
- TPT1 (tumor protein, translationally-controlled 1)
- CPED1 (cadherin like and PC-esterase domain containing 1)
- LINGO2 (leucine rich repeat and Ig domain containing 2)
- ZBTB20 (zinc finger and BTB domain containing 20)
- RPLP1 (ribosomal protein lateral stalk subunit P1)
- ZSWIM6 (zinc finger SWIM-type containing 6)
- FRMD4A (FERM domain containing 4A)
- PRKCA (protein kinase C alpha)
- EGR1 (early growth response 1)
- RPL34 (ribosomal protein L34)
- IGF2 (insulin like growth factor 2)
- RPL19 (ribosomal protein L19)
- DNAH14 (dynein axonemal heavy chain 14)
- ROBO2 (roundabout guidance receptor 2)
- RNF213 (ring finger protein 213)
- BPTF (bromodomain PHD finger transcription factor)
- GLCCI1 (glucocorticoid induced 1)
- PTMA (prothymosin alpha)
- CADM2 (cell adhesion molecule 2)
- RAD51B (RAD51 paralog B)
- MAPK10 (mitogen-activated protein kinase 10)
- NPAS2 (neuronal PAS domain protein 2)
- RPL26 (ribosomal protein L26)
- PTPRG (protein tyrosine phosphatase receptor type G)
- TPM1 (tropomyosin 1)
- SP100 (SP100 nuclear body protein)
- TIMP3 (TIMP metallopeptidase inhibitor 3)
- RPS6 (ribosomal protein S6)
- CUX1 (cut like homeobox 1)
- GREM2 (gremlin 2, DAN family BMP antagonist)
- ANTXR1 (ANTXR cell adhesion molecule 1)
- RPS19 (ribosomal protein S19)
- CNTN4 (contactin 4)
- CRH (corticotropin releasing hormone)
- RPL9 (ribosomal protein L9)
- KLHL13 (kelch like family member 13)
- RPS8 (ribosomal protein S8)
- BICD1 (BICD cargo adaptor 1)
- NREP (neuronal regeneration related protein)
- RIGI (RNA sensor RIG-I)
- IMMP2L (inner mitochondrial membrane peptidase subunit 2)
- PACS1 (phosphofurin acidic cluster sorting protein 1)
- LRP1B (LDL receptor related protein 1B)
- SLC39A11 (solute carrier family 39 member 11)
- BMPR2 (bone morphogenetic protein receptor type 2)
- RPS27A (ribosomal protein S27a)
- RPL37 (ribosomal protein L37)
- IL1RAPL1 (interleukin 1 receptor accessory protein like 1)
- ST6GALNAC3 (ST6 N-acetylgalactosaminide alpha-2,6-sialyltransferase 3)
- UNC5C (unc-5 netrin receptor C)
- SOX4 (SRY-box transcription factor 4)
- SMURF2 (SMAD specific E3 ubiquitin protein ligase 2)
- RPS12 (ribosomal protein S12)
- PBX1 (PBX homeobox 1)
- STAT1 (signal transducer and activator of transcription 1)
- RPS17 (ribosomal protein S17)
- DACH2 (dachshund family transcription factor 2)
- TENM4 (teneurin transmembrane protein 4)
- IGFBP3 (insulin like growth factor binding protein 3)
- MX2 (MX dynamin like GTPase 2)
- RPL31 (ribosomal protein L31)
- STXBP5 (syntaxin binding protein 5)
- TBX2 (T-box transcription factor 2)
- RPS23 (ribosomal protein S23)
- MTAP (methylthioadenosine phosphorylase)
- HSP90B1 (heat shock protein 90 beta family member 1)
- DNM3 (dynamin 3)
- PTPRK (protein tyrosine phosphatase receptor type K)
- SIK2 (salt inducible kinase 2)
- ZNF609 (zinc finger protein 609)
- PTPRM (protein tyrosine phosphatase receptor type M)
- COL4A5 (collagen type IV alpha 5 chain)
- CACNB2 (calcium voltage-gated channel auxiliary subunit beta 2)
- MCL1 (MCL1 apoptosis regulator, BCL2 family member)
- CACNA2D1 (calcium voltage-gated channel auxiliary subunit alpha2delta 1)
- TCF7L2 (transcription factor 7 like 2)
- ITGA1 (integrin subunit alpha 1)
- S100A9 (S100 calcium binding protein A9)
- KCNIP4 (potassium voltage-gated channel interacting protein 4)
